Set: CPC015 MCF7 6H-tiabendazole-10.0
Species: Homo sapiens
Database: Enrichr library LINCS L1000 Chem Pert
Set type: genes differentially expressed after treatment with a drug or compound
Resource: https://clue.io/

Up-regulated or higher (13):
- APOC4 (apolipoprotein C4)
- APOE (apolipoprotein E)
- ASGR2 (asialoglycoprotein receptor 2)
- ATMIN (ATM interactor)
- BCL7A (BAF chromatin remodeling complex subunit BCL7A)
- BRCA2 (BRCA2 DNA repair associated)
- ETV5 (ETS variant transcription factor 5)
- FOXJ3 (forkhead box J3)
- HMGN2 (high mobility group nucleosomal binding domain 2)
- IGHM (immunoglobulin heavy constant mu)
- NOAZFP (nucleolar atypical zinc finger)
- NOP14-AS1 (NOP14 antisense RNA 1)
- SEC22B (SEC22 homolog B, vesicle trafficking protein)

Down-regulated or lower (7):
CDK10 CEP57 ECEL1 GYG2 ITCH PBX1 PMEPA1
